Gene list: HC toxin-909
Species: Homo sapiens
Database: Harmonizome dataset CMAP Signatures of Differentially Expressed Genes for Small Molecules
Set type: small molecule perturbation
Association: gene-small molecule associations by differential expression of gene following small molecule perturbation
Measurement: gene expression by microarray

Increased expression (100):
ARL4D, SSBP2, PADI3, STON1, EPOR, LARP6, PIK3CD, LYST, SERPINB9, ZDHHC11, MATCAP2, MLF1, EFNA3, MAFB, RNASE4, GRK5, LRRC49, PKIA, NEAT1, DNAJB4, HMGN5, GTF2B, MAP1B, FYN, DIXDC1,
CSRP2, LIMCH1, ADM, RAB3A, CDKN2D, BMERB1, RPL3L, TXNIP, KIF21B, FSCN1, ELOVL4, RPS6KA5, DPYSL4, MAPRE2, MAST3, RTN2, CXADR, MLLT11, RAB8B, AHNAK2, LIMA1, FHL1, AAMDC, DEGS1, ZNF204P,
DNAJC12, TUBA4A, ZCCHC24, REEP1, SAT1, PLLP, DLX2, HOXA1, DNAJC6, LPIN1, SLC30A3, HEY1, STXBP1, NDRG1, SLC17A7, OASL, ITM2C, PRPH, CORO1A, MMD, CLGN, TBXA2R, TUFT1, PBXIP1, DYRK3,
ARMCX2, RUNDC3B, SYNE3, KIAA0513, GEM, KIF5C, CLMN, ST3GAL5, GLDC, ACSBG1, KIF13B, CRISPLD2, ANG, FKBP1B, DHRS2, ID3, ITPR1, GFPT2, ANXA1, RGL1, TEX14, CYLD, GLRX, SH3GL3, PTCH1

Decreased expression (100):
- ACKR3 (atypical chemokine receptor 3)
- ADNP (activity dependent neuroprotector homeobox)
- AKAP8 (A-kinase anchoring protein 8)
- AP5S1 (adaptor related protein complex 5 subunit sigma 1)
- ARHGEF10L (Rho guanine nucleotide exchange factor 10 like)
- ARHGEF5 (Rho guanine nucleotide exchange factor 5)
- ARMC6 (armadillo repeat containing 6)
- BANP (BTG3 associated nuclear protein)
- BRINP3 (BMP/retinoic acid inducible neural specific 3)
- CALHM2 (calcium homeostasis modulator family member 2)
- CASD1 (CAS1 domain sialic acid O acetyltransferase 1)
- CBFA2T3 (CBFA2/RUNX1 partner transcriptional co-repressor 3)
- CCND1 (cyclin D1)
- CHST10 (carbohydrate sulfotransferase 10)
- CLN6 (CLN6 transmembrane ER protein)
- COIL (coilin)
- CTCF (CCCTC-binding factor)
- CTDSP1 (CTD small phosphatase 1)
- CXCL12 (C-X-C motif chemokine ligand 12)
- DKK1 (dickkopf Wnt signaling pathway inhibitor 1)
- EFNA1 (ephrin A1)
- EGR3 (early growth response 3)
- EOGT (EGF domain specific O-linked N-acetylglucosamine transferase)
- ERMAP (erythroblast membrane associated protein (Scianna blood group))
- ESRP2 (epithelial splicing regulatory protein 2)
- FAAP24 (FA core complex associated protein 24)
- FAM30A (family with sequence similarity 30 member A)
- FAM53B (family with sequence similarity 53 member B)
- FJX1 (four-jointed box kinase 1)
- FOXC1 (forkhead box C1)
- GABPB1 (GA binding protein transcription factor subunit beta 1)
- GALNT14 (polypeptide N-acetylgalactosaminyltransferase 14)
- GMEB2 (glucocorticoid modulatory element binding protein 2)
- GPR87 (G protein-coupled receptor 87)
- GPRC5C (G protein-coupled receptor class C group 5 member C)
- GTF2IRD1 (GTF2I repeat domain containing 1)
- HIRIP3 (HIRA interacting protein 3)
- HTR1E (5-hydroxytryptamine receptor 1E)
- INHBB (inhibin subunit beta B)
- IRS1 (insulin receptor substrate 1)
- IRX4 (iroquois homeobox 4)
- IRX5 (iroquois homeobox 5)
- ITPKB (inositol-trisphosphate 3-kinase B)
- KAT7 (lysine acetyltransferase 7)
- KCTD15 (potassium channel tetramerization domain containing 15)
- KEAP1 (kelch like ECH associated protein 1)
- LRFN4 (leucine rich repeat and fibronectin type III domain containing 4)
- LRP8 (LDL receptor related protein 8)
- LSM14B (LSM family member 14B)
- LTBR (lymphotoxin beta receptor)
- LUC7L2 (LUC7 like 2, pre-mRNA splicing factor)
- LY6G5C (lymphocyte antigen 6 family member G5C)
- MCM9 (minichromosome maintenance 9 homologous recombination repair factor)
- MEPCE (methylphosphate capping enzyme)
- MSL1 (MSL complex subunit 1)
- MYC (MYC proto-oncogene, bHLH transcription factor)
- MYD88 (MYD88 innate immune signal transduction adaptor)
- NPY5R (neuropeptide Y receptor Y5)
- NRIP1 (nuclear receptor interacting protein 1)
- NSD1 (nuclear receptor binding SET domain protein 1)
- P2RY6 (pyrimidinergic receptor P2Y6)
- PCNT (pericentrin)
- PHLDA3 (pleckstrin homology like domain family A member 3)
- POGK (pogo transposable element derived with KRAB domain)
- POLR3B (RNA polymerase III subunit B)
- PPAN (peter pan homolog)
- PPRC1 (PPARG related coactivator 1)
- PRKX (protein kinase cAMP-dependent X-linked catalytic subunit)
- PRR7 (proline rich 7, synaptic)
- RASGRP1 (RAS guanyl releasing protein 1)
- RBM23 (RNA binding motif protein 23)
- SEMA4C (semaphorin 4C)
- SETD1B (SET domain containing 1B, histone lysine methyltransferase)
- SFMBT1 (Scm like with four mbt domains 1)
- SLC29A2 (solute carrier family 29 member 2)
- SMG9 (SMG9 nonsense mediated mRNA decay factor)
- SMYD5 (SMYD family member 5)
- SREK1 (splicing regulatory glutamic acid and lysine rich protein 1)
- SRSF4 (serine and arginine rich splicing factor 4)
- ST3GAL1 (ST3 beta-galactoside alpha-2,3-sialyltransferase 1)
- STAG1 (STAG1 cohesin complex component)
- STC2 (stanniocalcin 2)
- STRN4 (striatin 4)
- SUV39H1 (SUV39H1 histone lysine methyltransferase)
- THEM6 (thioesterase superfamily member 6)
- TLCD3A (TLC domain containing 3A)
- TMEM268 (transmembrane protein 268)
- TRIB3 (tribbles pseudokinase 3)
- TRIM8 (tripartite motif containing 8)
- TSKU (tsukushi, small leucine rich proteoglycan)
- TUBA3D (tubulin alpha 3d)
- XBP1 (X-box binding protein 1)
- YAP1 (Yes1 associated transcriptional regulator)
- YJU2 (YJU2 splicing factor homolog)
- ZHX2 (zinc fingers and homeoboxes 2)
- ZIC1 (Zic family zinc finger 1)
- ZNF675 (zinc finger protein 675)
- ZNF692 (zinc finger protein 692)
- ZNF787 (zinc finger protein 787)
- ZNHIT2 (zinc finger HIT-type containing 2)
